CPC019 MCF7 24H-BRD-K65983740-10.0
Homo sapiens, Enrichr library LINCS L1000 Chem Pert

Set type: genes differentially expressed after treatment with a drug or compound
Resource: https://clue.io/

Up-regulated or higher (50):
ABCA5 ABCA6 ACTL7A ADH5 AKAP13 AMACR AP1M2 APMAP APOE ARID5B ASAP2 ATP2B1 BHLHE40 BTF3P11 C2CD5 CACNG5 CAV2 CUL9 CYLD CYP2A7P1 DCAF11 DDX31 DTNA EI24 FDFT1
FOXC2 GNL3L GOLGA2 H2BC8 HAVCR1 HLA-DRA HSPA1L HUNK IFNGR1 IQGAP1 JPT2 L1CAM LMO4 MAGI1 NOX4 NPR2 PNP PPP1CA PROS1 PTPRO SHB SUGCT TMEM106C TMEM230 UBQLN2

Down-regulated or lower (74):
DUSP3 BCAT1 CLINT1 PTMA ANKLE2 CHI3L1 COL4A6 EED OXCT1 ATP5MJ APOL5 FXYD3 CXCL2 GFI1B RETREG2 MYL9 FRAT2 GPAA1 GATA4 FOLH1 ATP2B4 CDKL5 CDH18 GMIP GPR25
ADGRB3 GRK3 MNAT1 CDC42 CD320 TFDP1 BSPRY DBN1 CD84 ADCY1 DDX19A CES3 PHGDH CDC16 BAZ2A EIF4G1 EIF4EBP1 GPATCH3 SEC61A2 AMD1 ACTB ANXA3 GSTA1 GPX7 CD47
MELK GABRG2 PTPRC KIFBP DENND6B CIC COL5A1 ARHGAP26 IFNA2 FMO2 FBRS ASB1 ANKRD2 ATP6V1D TIMM17B DEGS1 DAXX ACOT13 ARHGDIB GTF2A1 GATA3 ATP2A3 ZC2HC1C LAGE3
